# sodium-phenylacetate

Organism: Homo sapiens
Source: Harmonizome dataset LINCS L1000 CMAP Chemical Perturbation Consensus Signatures
Set type: small molecule perturbation
Association: gene-small molecule associations by differential expression of gene following small molecule perturbation
Measurement: gene expression by L1000 assay

Increased expression (382):
STAT1, SLC37A4, FAM124B, TDRKH, PDE7B, PRKCH, PDCD1, RPL6, PRDX4, CACNA1B, HS2ST1, WFDC8, MEF2C, BMP6, KCNC3, MOK, INSRR, VIPAS39, VNN1, NOS3, BPHL, KDELR3, ITGA9, IGHMBP2, SELL,
CRHR1, SLC22A6, SLC44A1, CAST, TPD52L2, SLC22A7, ITM2B, PDIA5, UBA2, WNT7A, UPK2, A4GALT, COLEC11, GDF2, ALDH8A1, BTG2, ADAMTS8, GPR50, CEP70, DNAI1, PRODH, PLCH2, NTN3, MMP24, ABCD4,
CCR1, RBM34, FBP1, KCNV2, PEPD, SGCA, NOX4, ZNF142, FSHR, CDX4, TRPA1, RBM8A, FBLN5, NCF1C, FNDC11, KCNQ1DN, PCYOX1, HIP1, GBX2, OGFOD2, MRPS31, ASH2L, TMEM183A, TMED2, TBCCD1,
PAIP2B, CA5A, PRKCD, ARHGEF9, SHB, RPL4, SOX18, COX16, ALX3, ZP2, NFIB, NOVA2, REXO5, DVL3, DTNB, RPL13A, FLT4, PRKD3, CCN5, PKLR, FAM222B, ZNF671, TUBB4A, HYDIN, NOL4,
FFAR3, SLC13A1, PIPOX, DHFR, PDE6B, ABCC10, SDHAP1, DRICH1, SHROOM2, GRIA4, RPL37A, SAYSD1, PTPRS, MAPKAPK2, IL18BP, INA, C22orf46P, TESPA1, MTERF4, KMT2D, TSPAN9, CAB39L, LXN, PRKAG2, UPK1A,
GALNT14, IKZF4, CLIP3, DSCR4, SLC27A2, MYL7, TMEM151B, PIGR, NRXN2, CCDC40, CRYBB2, FCN1, ADAMTSL2, PSMD9, CASP10, HTR5A, POU5F1B, PABPC3, DFFB, ABHD2, DAZL, CCL15, SLC2A9, PSKH1, ADD2,
SIX5, ABLIM1, CHRNE, COQ6, CDH22, BAG4, KCNH4, PRPSAP2, DNAAF8, KIAA1614, PRR7, CYP17A1, TSPAN12, DOCK3, OSM, TENM1, TACR3, AUNIP, IL12RB1, B3GNT4, FOS, KLHL1, RAB35, DMBT1, MRPL44,
MACROH2A2, RBM17, HLA-DQA1, PAK6, MORN1, TRAT1, MYOC, VRTN, KCNA10, MFF, MYH10, ZNF571, ERBB4, RABGAP1L, DENR, GADD45G, ZSCAN9, CDK18, CRTAC1, RPS4X, DONSON, PDK1, REEP2, SNW1, KHK,
CD9, CACNG5, CCT5, SOX2, TNFRSF1B, AGER, IL27RA, CCDC25, CTIF, FBXW2, SFXN3, CHRND, TUBA8, QPCT, GLYAT, MYL3, PGM3, SLC22A2, IL24, GATA3, ZNF529, MAP1LC3C, TMEM132A, MAP3K4, GPD1,
ST3GAL5, TMEM140, MTMR10, SEMA6B, EOGT, ACTR8, MPDZ, CUBN, SYNE2, S100A5, ERMP1, ACADS, MAP4, SPINK2, KYNU, MGAT1, BCAN, ZNF506, CDC42SE1, CCL24, NKX2-8, IGF2BP1, MYT1, HBQ1, SLC47A1,
MICB, NAT8B, SH3BP2, CXCR4, OSBPL3, TMEM156, SLC1A1, SERINC3, ROBO4, RNPEPL1, TIMM22, ALG3, BCL7B, APOBEC3F, C1RL, RPL37, UPK3A, MCC, BCAS1, STX18, TRIP13, EIF3F, HTATIP2, GSTT1, NCALD,
HCP5, SLC24A2, RPS14, FGR, NLGN3, NAGA, HS3ST1, CPNE7, TSPYL1, KCNJ15, MPHOSPH9, SNAPC1, RPL27A, TDRD12, CTSS, PLCB2, PPIEL, BCL6, NALF2, PPIL2, IFT54, NPPB, KRTAP5-9, APC2, CDH15,
SPAG6, GEMIN7, RPL24, NR1H4, EHHADH, TRMT44, ZNF184, MAN2B2, TREM1, IRF6, DISC1, KRI1, DESI1, DLL3, COL4A4, MAGEA8, GNG4, CYP2W1, KCNG2, TBCE, SDHAF1, KRT3, HAO2, SLC34A2, EAF2,
SERPINB9, FIBP, CSDC2, CYP4F2, EIF2B1, ST3GAL1, ICA1, BHMT, GDF5, ALPI, HTR1F, CYP26A1, GGTLC1, C5orf22, DNASE2B, LINC02249, ZNF440, NONO, TBC1D29P, COTL1, PRKAA2, POU5F1P3, TMEM177, ANKZF1, HPD,
APOM, HLA-F-AS1, MYRIP, CAMK2B, ASB13, PRLH, EPO, TCP1, B3GAT1, SLC22A8, BCS1L, CPEB1, UBE2G1, DTX4, RPS13, EPOR, C9, KCNC4, UNC119B, GPR176, RHOB, POLR3F, PPM1B, FNDC4, APAF1,
SLC14A1, S1PR2, KCNAB3, ENTPD2, KIF25, NQO2, GLDC

Decreased expression (307):
BCL2, C2CD5, PMAIP1, CAND1, FIS1, PIK3C2B, PRDM5, PNLIPRP1, CLCN7, DSG1, MYLK, TBL1X, NPRL2, KITLG, EGF, USP12P1, CLDN14, LINC00474, DUSP3, INPP5A, IL13RA1, ZNF580, RPS4Y1, SELENBP1, KCNJ8,
GP6, ASXL1, CDK6, WAC, PROSER1, PTGER3, C3orf52, KLHL21, NDUFB4, ABCC9, SMTN, GABRA2, MTNR1A, EOLA2-DT, FRS2, ANXA9, ARID1A, CPA1, IDE, CHRNB3, PENK, GAN, TRPM1, NME3, MEIS2,
TLE1, STAT6, AMFR, AKAP17A, TGFBR1, GABPB1, TMEM87A, BMPR1A, HINT1, SMURF1, WDR6, PLCXD1, IGFBP2, BTRC, ME1, LATS1, CFD, LSM5, NLGN4Y, DSC1, SLC66A2, GFRA1, IFNB1, MACF1, XPO6,
MTMR4, SLC35H1, MED13, PIK3CA, PRKCA, RPL10, SYTL2, APOLD1, UBE2I, PPP4R4, DOCK1, NR5A2, FMOD, RASA1, RAB11FIP2, PPP2R2D, PNLIPRP2, IDS, KHNYN, IFNA14, UTY, NAGPA, SMARCA1, OLAH, HSPD1,
AGO2, LALBA, SLC6A16, ARHGAP12, CCR7, ETNK1, CD99, GPR85, TNFAIP8, RAP2C, GLI2, UBA6, ATN1, CREBBP, USP36, FAM162A, KPLCE, CARD14, WBP1L, CTRB2, PTGDR, PNLIP, RASAL2, COX17, SLC16A7,
MSRB1, RXYLT1, PANX1, EOLA1, DPM3, PLSCR2, IPPK, WWP1, SEPHS1, CHM, H3-3B, CERS4, TCF7L2, MRPS15, PTEN, KCNE2, PLEKHM2, CNOT2, ZNF263, GML, POPDC2, CRABP2, LGALSL, PACSIN3, ARHGAP5,
GPR6, ZMPSTE24, CLOCK, PRSS3, KPNA1, HAND2-AS1, HDAC1, ZNF710, PEX11A, HAND1, MGMT, SHOC2, PTOV1, DNM1, SCUBE2, MORC2, GATM, KIF24, RNH1, GRAP2, ARHGEF12, HOXD11, PLVAP, CHML, NPHP1,
CIAO3, CYB5R2, MKI67, BLVRB, CNOT1, AVL9, YME1L1, PRPH2, CBX5, FBXO38, LMOD1, PARD3, UGT2B15, MRAP, VPS28, CD72, GALT, DAXX, SLC25A28, NOD2, TDRD3, TTC39A, F2RL2, HOXA11, MAPK8,
IMPA2, IFNA21, KIF5B, GALNT3, APOBEC3B, DEXI, UBFD1, DYRK2, SOX11, CARM1, SLC30A1, NFATC2IP, ECHDC3, SIRT3, DIO2, TIAL1, MSRB2, MLST8, HAPLN1, OR1E1, PNISR, HLA-DRB1, ASAP2, TUBGCP4, CPNE1,
ELOB, METTL16, WDR45, LUC7L, STARD13, MRM3, RHOD, TRRAP, SERPINI2, GUCY2C, CETN2, ANKRD11, WAPL, PRG3, AFF4, IFNA8, GBF1, ISL1, FGF13, RUBCNL, DDX3Y, SLC12A1, HCFC1R1, FLT1, WDFY3,
TSPAN5, PHLPP2, WNT4, SETBP1, RCAN1, AQP8, PLAG1, CLMN, LRPPRC, TRIM32, TMEM248, TRPM4, PAGE4, CALCOCO2, GTF3C1, WASF2, RPA4, MCMBP, PPP3CA, FCGRT, SMARCC1, ETS1, BRAF, FOXK2, GSTK1,
GCG, ASNS, SHMT2, TFF1, POF1B, COL15A1, ROCK2, USP7, AMZ2, GABRE, AZGP1, LTB4R, TIAM1, BBIP1, RAG1, PLEKHA1, CYP7B1, PRSS1, UGT2B17, IL37, SMAD5-AS1, ABCA5, RAD21L1, UNC5C, SPINK5,
JAK1, LIPF, NFKB2, EFR3A, STAB1, MXI1, AEN
